Gene set: LY-294002-5233
Species: Homo sapiens
Database: Harmonizome dataset CMAP Signatures of Differentially Expressed Genes for Small Molecules
Set type: small molecule perturbation
Association: gene-small molecule associations by differential expression of gene following small molecule perturbation
Measurement: gene expression by microarray

Increased expression (100):
- APBB2 (amyloid beta precursor protein binding family B member 2)
- APOL6 (apolipoprotein L6)
- APOLD1 (apolipoprotein L domain containing 1)
- B9D2 (B9 domain containing 2)
- BLTP3B (bridge-like lipid transfer protein family member 3B)
- BNIP3L (BCL2 interacting protein 3 like)
- BTG1 (BTG anti-proliferation factor 1)
- C7 (complement C7)
- CALCOCO1 (calcium binding and coiled-coil domain 1)
- CCDC28A (coiled-coil domain containing 28A)
- CCNG2 (cyclin G2)
- CD52 (CD52 molecule)
- CLBA1 (clathrin binding box of aftiphilin containing 1)
- COQ8A (coenzyme Q8A)
- CYLD (CYLD lysine 63 deubiquitinase)
- DEPDC5 (DEP domain containing 5, GATOR1 subcomplex subunit)
- DEPTOR (DEP domain containing MTOR interacting protein)
- DZIP3 (DAZ interacting zinc finger protein 3)
- ERCC6 (ERCC excision repair 6, chromatin remodeling factor)
- ERMAP (erythroblast membrane associated protein (Scianna blood group))
- FAM149B1 (family with sequence similarity 149 member B1)
- FAM174B (family with sequence similarity 174 member B)
- FAXDC2 (fatty acid hydroxylase domain containing 2)
- FCGR2C (Fc gamma receptor IIc (gene/pseudogene))
- FLJ11710
- GLB1L (galactosidase beta 1 like)
- GPER1 (G protein-coupled estrogen receptor 1)
- GPR143 (G protein-coupled receptor 143)
- GRB7 (growth factor receptor bound protein 7)
- H2AC11 (H2A clustered histone 11)
- H2BC17 (H2B clustered histone 17)
- H2BC21 (H2B clustered histone 21)
- H2BC8 (H2B clustered histone 8)
- H3C10 (H3 clustered histone 10)
- H3C2 (H3 clustered histone 2)
- H6PD (hexose-6-phosphate dehydrogenase/glucose 1-dehydrogenase)
- HBP1 (HMG-box transcription factor 1)
- HECA (HECA ribonucleoprotein granule regulator)
- HSD17B11 (hydroxysteroid 17-beta dehydrogenase 11)
- HSD17B14 (hydroxysteroid 17-beta dehydrogenase 14)
- IFI6 (interferon alpha inducible protein 6)
- IFT25 (intraflagellar transport 25)
- IFT27 (intraflagellar transport 27)
- ING4 (inhibitor of growth family member 4)
- IRS2 (insulin receptor substrate 2)
- KCNS1 (potassium voltage-gated channel modifier subfamily S member 1)
- KLF2 (KLF transcription factor 2)
- KLF5 (KLF transcription factor 5)
- KLHL24 (kelch like family member 24)
- KLHL25 (kelch like family member 25)
- KMT2A (lysine methyltransferase 2A)
- LEPR (leptin receptor)
- LMO2 (LIM domain only 2)
- MAFF (MAF bZIP transcription factor F)
- MAP2K5 (mitogen-activated protein kinase kinase 5)
- MARF1 (meiosis regulator and mRNA stability factor 1)
- MCOLN1 (mucolipin TRP cation channel 1)
- MST1L (macrophage stimulating 1 like (pseudogene))
- MTCP1 (mature T cell proliferation 1)
- MTHFR (methylenetetrahydrofolate reductase)
- MXD4 (MAX dimerization protein 4)
- N4BP2L2 (NEDD4 binding protein 2 like 2)
- NEAT1 (nuclear paraspeckle assembly transcript 1)
- NEK9 (NIMA related kinase 9)
- NF1 (neurofibromin 1)
- NFKBIL1 (NFKB inhibitor like 1)
- NIPAL3 (NIPA like domain containing 3)
- NUDT7 (nudix hydrolase 7)
- OR3A3 (olfactory receptor family 3 subfamily A member 3)
- PATJ (PATJ crumbs cell polarity complex component)
- PBXIP1 (PBX homeobox interacting protein 1)
- PLCD1 (phospholipase C delta 1)
- PNRC1 (proline rich nuclear receptor coactivator 1)
- PTCH1 (patched 1)
- PTK2B (protein tyrosine kinase 2 beta)
- RPS6KA5 (ribosomal protein S6 kinase A5)
- RTN2 (reticulon 2)
- SDS (serine dehydratase)
- SERPINI1 (serpin family I member 1)
- SLC35E2A (solute carrier family 35 member E2A (pseudogene))
- SMG1 (SMG1 nonsense mediated mRNA decay associated PI3K related kinase)
- SMIM14 (small integral membrane protein 14)
- SOS2 (SOS Ras/Rho guanine nucleotide exchange factor 2)
- SPSB3 (splA/ryanodine receptor domain and SOCS box containing 3)
- SPTB (spectrin beta, erythrocytic)
- SPTLC3 (serine palmitoyltransferase long chain base subunit 3)
- STON1 (stonin 1)
- TCP11L1 (t-complex 11 like 1)
- TECPR2 (tectonin beta-propeller repeat containing 2)
- TMCO6 (transmembrane and coiled-coil domains 6)
- TRAK1 (trafficking kinesin protein 1)
- TTC23 (tetratricopeptide repeat domain 23)
- TXNIP (thioredoxin interacting protein)
- WDR19 (WD repeat domain 19)
- YPEL1 (yippee like 1)
- ZBTB25 (zinc finger and BTB domain containing 25)
- ZNF16 (zinc finger protein 16)
- ZNF224 (zinc finger protein 224)
- ZNF350 (zinc finger protein 350)
- ZNF862 (zinc finger protein 862)

Decreased expression (98):
IER3, PAQR4, RGS19, ITPKB, FAM30A, GALE, UAP1L1, ARPC5L, PGBD5, TRABD, SLC8B1, MTCL1, FUT1, PPFIA3, IRF2BP1, HTR1E, BCL11B, ENO2, METTL1, ADORA2B, BYSL, FOSL1, GRWD1, SLC38A12, SULT2B1,
UTP18, GDPD3, IL15RA, SLC2A6, PHLDA2, ACTL8, BCORL1, NKAIN1, CORO1A, CPTP, BMP4, KCNN4, CTDP1, CCDC86, PPIF, CHST10, SFN, SCAMP4, RNF25, MSX1, TLCD3A, ZNF134, SMYD5, SLC68A1, ARRB1,
RRS1, SLC16A6, SLC29A1, TMEM212, SPHK1, PIGL, CDK20, AKAP12, OPA3, PLEKHA2, CHAC1, P2RY2, PNP, MNX1, MUM1, NFE2L3, GAMT, PPT2, IL17RB, HRAS, ZNF34, TSSC4, SLC35C1, GJA1, DDX31,
CYP26A1, CGREF1, VASH2, ITGA5, ZCCHC10, CDK5, TMPRSS3, ABCA12, UNC119, PIK3R2, CCNO, P2RY6, TRIM25, EAF2, CD82, HSPA2, GNB1L, SLC26A2, SMCO4, RAI14, YRDC, SCGB2A2, IPPK
